Gene set: sparteine-2790
Species: Homo sapiens
Database: Harmonizome dataset CMAP Signatures of Differentially Expressed Genes for Small Molecules
Set type: small molecule perturbation
Association: gene-small molecule associations by differential expression of gene following small molecule perturbation
Measurement: gene expression by microarray

Increased expression (98):
- PIP5K1A (phosphatidylinositol-4-phosphate 5-kinase type 1 alpha)
- SOAT2 (sterol O-acyltransferase 2)
- SIT1 (signaling threshold regulating transmembrane adaptor 1)
- DCBLD2 (discoidin, CUB and LCCL domain containing 2)
- DCT (dopachrome tautomerase)
- HFE (homeostatic iron regulator)
- DOCK10 (dedicator of cytokinesis 10)
- GRAMD1C (GRAM domain containing 1C)
- NAB2 (NGFI-A binding protein 2)
- MELTF (melanotransferrin)
- LSP1 (lymphocyte specific protein 1)
- SSTR5 (somatostatin receptor 5)
- ITGA8 (integrin subunit alpha 8)
- THSD4 (thrombospondin type 1 domain containing 4)
- LMF2 (lipase maturation factor 2)
- C1orf54 (chromosome 1 open reading frame 54)
- SHANK2 (SH3 and multiple ankyrin repeat domains 2)
- KAT6A (lysine acetyltransferase 6A)
- WIPF1 (WAS/WASL interacting protein family member 1)
- TBKBP1 (TBK1 binding protein 1)
- MAN1C1 (mannosidase alpha class 1C member 1)
- ARNT (aryl hydrocarbon receptor nuclear translocator)
- B9D2 (B9 domain containing 2)
- MBNL2 (muscleblind like splicing regulator 2)
- ATF6B (activating transcription factor 6 beta)
- LEPR (leptin receptor)
- RAC3 (Rac family small GTPase 3)
- VAV2 (vav guanine nucleotide exchange factor 2)
- IRS2 (insulin receptor substrate 2)
- ZNF350 (zinc finger protein 350)
- LIME1 (Lck interacting transmembrane adaptor 1)
- AKAP7 (A-kinase anchoring protein 7)
- STK16 (serine/threonine kinase 16)
- PBX2 (PBX homeobox 2)
- TGM2 (transglutaminase 2)
- AP1S1 (adaptor related protein complex 1 subunit sigma 1)
- THEMIS2 (thymocyte selection associated family member 2)
- CALCR (calcitonin receptor)
- GABRD (gamma-aminobutyric acid type A receptor subunit delta)
- LRRC75B (leucine rich repeat containing 75B)
- APOM (apolipoprotein M)
- HES2 (hes family bHLH transcription factor 2)
- SOX15 (SRY-box transcription factor 15)
- SFRP4 (secreted frizzled related protein 4)
- ATG10 (autophagy related 10)
- ITGA3 (integrin subunit alpha 3)
- ZNF76 (zinc finger protein 76)
- MERTK (MER proto-oncogene, tyrosine kinase)
- SKI (SKI proto-oncogene)
- CSTF2T (cleavage stimulation factor subunit 2 tau variant)
- EGFL7 (EGF like domain multiple 7)
- FCN2 (ficolin 2)
- MACF1 (microtubule actin crosslinking factor 1)
- VDR (vitamin D receptor)
- RUNX1 (RUNX family transcription factor 1)
- HSD17B14 (hydroxysteroid 17-beta dehydrogenase 14)
- ABCB4 (ATP binding cassette subfamily B member 4)
- CAMSAP1 (calmodulin regulated spectrin associated protein 1)
- RAB3GAP1 (RAB3 GTPase activating protein catalytic subunit 1)
- HPX (hemopexin)
- MYOZ1 (myozenin 1)
- LTBP2 (latent transforming growth factor beta binding protein 2)
- EFCAB6 (EF-hand calcium binding domain 6)
- ADM (adrenomedullin)
- TRAK1 (trafficking kinesin protein 1)
- BAHCC1 (BAH domain and coiled-coil containing 1)
- OSBPL1A (oxysterol binding protein like 1A)
- ARC (activity regulated cytoskeleton associated protein)
- RAD51B (RAD51 paralog B)
- ICA1 (islet cell autoantigen 1)
- C22orf46P (chromosome 22 open reading frame 46, pseudogene)
- SDC2 (syndecan 2)
- NR0B2 (nuclear receptor subfamily 0 group B member 2)
- IGL (immunoglobulin lambda locus)
- SRGAP3 (SLIT-ROBO Rho GTPase activating protein 3)
- POPDC3 (popeye domain cAMP effector 3)
- SGK2 (serum/glucocorticoid regulated kinase 2)
- SLC48A1 (solute carrier family 48 member 1)
- LINC01587 (long independently transcribed non-coding RNA 1587)
- ZNF589 (zinc finger protein 589)
- PACS1 (phosphofurin acidic cluster sorting protein 1)
- GPER1 (G protein-coupled estrogen receptor 1)
- HCN4 (hyperpolarization activated cyclic nucleotide gated potassium channel 4)
- SUGP1 (SURP and G-patch domain containing 1)
- GMPR (guanosine monophosphate reductase)
- SLC17A2 (solute carrier family 17 member 2)
- MATN3 (matrilin 3)
- MAPK8 (mitogen-activated protein kinase 8)
- ACP3 (acid phosphatase 3)
- FABP3 (fatty acid binding protein 3)
- CD8A (CD8 subunit alpha)
- SLC35E2A (solute carrier family 35 member E2A (pseudogene))
- TAGLN (transgelin)
- CDC42 (cell division cycle 42)
- ADAMTS9 (ADAM metallopeptidase with thrombospondin type 1 motif 9)
- JPT2 (Jupiter microtubule associated homolog 2)
- TEX14 (testis expressed 14, intercellular bridge forming factor)
- HOXC4 (homeobox C4)

Decreased expression (99):
- ABHD17B (abhydrolase domain containing 17B, depalmitoylase)
- ABHD18 (abhydrolase domain containing 18)
- ADAT1 (adenosine deaminase tRNA specific 1)
- ALG12 (ALG12 alpha-1,6-mannosyltransferase)
- ALPK1 (alpha kinase 1)
- C19orf73 (chromosome 19 open reading frame 73)
- C1orf159 (chromosome 1 open reading frame 159)
- C5AR2 (complement C5a receptor 2)
- CAMK1 (calcium/calmodulin dependent protein kinase I)
- CARF (calcium responsive transcription factor)
- CCT6B (chaperonin containing TCP1 subunit 6B)
- CENPI (centromere protein I)
- COPZ2 (coat protein complex I subunit zeta 2)
- CYP1A1 (cytochrome P450 family 1 subfamily A member 1)
- DCP1A (decapping mRNA 1A)
- DENND4C (DENN domain containing 4C)
- DGAT1 (diacylglycerol O-acyltransferase 1)
- DGKE (diacylglycerol kinase epsilon)
- EFNA3 (ephrin A3)
- EHBP1L1 (EH domain binding protein 1 like 1)
- EIF2S3 (eukaryotic translation initiation factor 2 subunit gamma)
- ENTPD5 (ectonucleoside triphosphate diphosphohydrolase 5)
- EPHX2 (epoxide hydrolase 2)
- ERCC4 (ERCC excision repair 4, endonuclease catalytic subunit)
- EVPL (envoplakin)
- FAM169A (family with sequence similarity 169 member A)
- FBXW12 (F-box and WD repeat domain containing 12)
- FGD1 (FYVE, RhoGEF and PH domain containing 1)
- FKBP14 (FKBP prolyl isomerase 14)
- GINS4 (GINS complex subunit 4)
- GNAZ (G protein subunit alpha z)
- GPX2 (glutathione peroxidase 2)
- GTF2H3 (general transcription factor IIH subunit 3)
- GUSBP3 (GUSB pseudogene 3)
- H1-3 (H1.3 linker histone, cluster member)
- H1-4 (H1.4 linker histone, cluster member)
- H2AC14 (H2A clustered histone 14)
- H2AC18 (H2A clustered histone 18)
- H3C6 (H3 clustered histone 6)
- HIRA (histone cell cycle regulator)
- HLA-J (major histocompatibility complex, class I, J (pseudogene))
- IFNAR1 (interferon alpha and beta receptor subunit 1)
- IRAK4 (interleukin 1 receptor associated kinase 4)
- KCTD7 (potassium channel tetramerization domain containing 7)
- KLF2 (KLF transcription factor 2)
- KLHL27 (kelch like family member 27)
- LRFN4 (leucine rich repeat and fibronectin type III domain containing 4)
- LZTS3 (leucine zipper tumor suppressor family member 3)
- MBTD1 (mbt domain containing 1)
- MPHOSPH8 (M-phase phosphoprotein 8)
- MRPS18C (mitochondrial ribosomal protein S18C)
- MT1H (metallothionein 1H)
- NBEAL2 (neurobeachin like 2)
- NDRG4 (NDRG family member 4)
- NEAT1 (nuclear paraspeckle assembly transcript 1)
- NT5E (5'-nucleotidase ecto)
- OSMR (oncostatin M receptor)
- PDIA3 (protein disulfide isomerase family A member 3)
- PHACTR4 (phosphatase and actin regulator 4)
- PIGQ (phosphatidylinositol glycan anchor biosynthesis class Q)
- PIM2 (Pim-2 proto-oncogene, serine/threonine kinase)
- PITPNM1 (phosphatidylinositol transfer protein membrane associated 1)
- PLA2G3 (phospholipase A2 group III)
- PLEKHA2 (pleckstrin homology domain containing A2)
- PPDPF (pancreatic progenitor cell differentiation and proliferation factor)
- PRICKLE3 (prickle planar cell polarity protein 3)
- RALGPS2 (Ral GEF with PH domain and SH3 binding motif 2)
- RFWD3 (ring finger and WD repeat domain 3)
- RIPK4 (receptor interacting serine/threonine kinase 4)
- SAYSD1 (SAYSVFN motif domain containing 1)
- SCAI (suppressor of cancer cell invasion)
- SGTA (small glutamine rich tetratricopeptide repeat co-chaperone alpha)
- SLC16A10 (solute carrier family 16 member 10)
- SLC44A1 (solute carrier family 44 member 1)
- SLC7A2 (solute carrier family 7 member 2)
- SMG1 (SMG1 nonsense mediated mRNA decay associated PI3K related kinase)
- SSR3 (signal sequence receptor subunit 3)
- STRN (striatin)
- SUZ12P1 (SUZ12 pseudogene 1)
- TARP (TCR gamma alternate reading frame protein)
- THAP9 (THAP domain containing 9)
- TMEM209 (transmembrane protein 209)
- TNS2 (tensin 2)
- TRMT2B (tRNA methyltransferase 2B)
- UBQLN4 (ubiquilin 4)
- VEZT (vezatin, adherens junctions transmembrane protein)
- VPS50 (VPS50 subunit of EARP/GARPII complex)
- WDR76 (WD repeat domain 76)
- XPNPEP3 (X-prolyl aminopeptidase 3)
- XRCC2 (X-ray repair cross complementing 2)
- ZNF160 (zinc finger protein 160)
- ZNF205 (zinc finger protein 205)
- ZNF428 (zinc finger protein 428)
- ZNF552 (zinc finger protein 552)
- ZNF611 (zinc finger protein 611)
- ZNF652 (zinc finger protein 652)
- ZNF665 (zinc finger protein 665)
- ZNF721 (zinc finger protein 721)
- ZNF787 (zinc finger protein 787)
